Set: Total N-As App Ps1 GSE146133 2
Species: Mus musculus
Database: Enrichr library RNAseq Automatic GEO Signatures Mouse
Study: GSE146133
Set type: genes differentially expressed between conditions of a GEO RNA-seq study

Up-regulated or higher (249):
Ccl4 Gfm2 Fyb1 Bcl2a1a Pcdhb6 Mamdc2 Greb1l Ptpn6 Ly86 Naglu Lilrb4a Sytl1 Gm29094 Tec Ptprc Esco1 Adgre1 Rpl10 Slc15a3 Rps23 Ctsz Nlrp3 Tlr7 Pik3ap1 Tyrobp
Serpina3n Naip2 Pmaip1 Gm7694 Slc16a3 Cxcr4 Tgfbr1 Cd52 Csf1 Irf5 Csf2rb C1qc Dmac2 Hexb Mylip Gfap Cebpa Ccrl2 Npc2 Ly9 Cd53 Cables1 Il1b H2bc3 Itgb2
Lamp2 Gmfg Thy1 Apbb1ip Rnf19b Olfml3 Ppp1r10 Apoe Irf8 Ddit4 Tlr13 Osm Aldh1a1 Ctsa Trim30d Plek Lgals3bp Abcc3 Arrdc4 Cyth4 Hif1a Arhgap9 Cst3 Vinac1 Umps
Hvcn1 Dcstamp C1qa Zfp991 Rgs1 Gm4767 Gm3264 Rpl10a-ps1 Apobr Cd180 Card9 Soat1 Mpeg1 Inpp5d Ctss Tekt4 Serpine2 Fcgr3 Cep85 Nckap1l Gm3636 Cd48 Rps12-ps26 Plac9 Rpl12
Itgb5 Il10ra Ctsb Pik3cg Zfp112 Plxdc2 Plau Fkbp5 9930022D16Rik Gm12896 Gm12895 Sowahc Lyz2 Havcr2 Rasal3 Pycard Lyn Adcy7 Mical2 AI607873 Clec7a Uap1l1 Slc11a1 Itgam Grn
Trem2 Pcdhb7 Cd74 Hpgd Gns Lpcat2 H2-Oa Slc27a3 Cpne1 Tlr2 Hpgds Sgpl1 Adap2 Cd68 Gm10275 Rnaset2b Vsir Itgax Cyp4v3 mt-Nd3 B3gnt4 Dock11 Tgif1 Bmf Aif1
Pld4 Csf1r Mafb Mst1 C1qb Tnfaip3 Man2b1 Hexa Abca9 App Rab11b-ps2 Ctla2b Serpine1 Capn3 Ncf1 Ifi30 Rgs10 Creg1 Golm1 Ccl3 Rbm14 Tnf Runx1 Edem2 Gm28042
Dock2 Dpp7 Fcgr2b Gm15580 Tagap Bcl2a1b Samsn1 1810049J17Rik Ctsd Btk Irag2 Ucp2 Gm37025 Ifngr1 Fcer1g Cyba Cd63 P2ry10 Engase Lilrb4b Csf3r Gpnmb Cd86 Arhgap45 Ctsl
Capza1 Siglech Klhl6 Msantd1 Gpr34 Slc37a2 AW822252 C3ar1 RP23-145I16.3 Slamf9 Axl Tmem106a Dnajb13 Gm9843 Ccl6 Cd14 Gm43058 Mertk Ighm Il4i1 Naip5 Gm7599 Igf1 Fcrl2 Znrf2
Unc93b1 Ms4a2 Lgmn Lat2 Clec5a Gngt2 Hcls1 Arhgap25 St14 Osbpl11 Gusb Rgs2 Spp1 Slco2b1 Il1a Myo1f Gpr65 Cst7 Cd83 Laptm5 RP23-402O17.1 Rps27rt Vav1 Rab7b

Down-regulated or lower (250):
1700048O20Rik, 1810018F18Rik, 4930404H24Rik, 4930579G24Rik, Abca8a, Abca8b, Abi3bp, Acan, Ackr2, Adam19, Adamts5, Ado, Amd1, Ankrd28, Ano4, Apol7b, Apol9b, Asic1, Aspa, Asxl3, Atp10b, Atp6ap1l, Barhl2, BC022960, BC048546,
Bdh2, Ca2, Capn5, Ccdc110, Ccdc121rt2, Cckbr, Ccn4, Ccp110, Cd209g, Cdc25c, Cdh10, Cdh20, Cfap68, Cnga3, Cpne5, Cryba2, Cyp2e1, Dchs2, Ddx3y, Cr2, Desi1, Dusp26, E130114P18Rik, E2f1, Ecel1,
Edil3, Efnb3, Eif2s3y, Elovl6, Eno1b, Ephb3, Epn3, Erbb3, Ermn, Etnppl, F8, Fcrl5, Fgfr2, Frmd3, Galnt3, Gca, Gcnt4, Gfpt2, Gjc3, Glra4, GM10040, Gm10662, Gm13288, Gm13615, Gm14613,
Gm14682, Gm14774, Gm15074, Gm17087, Gm17641, GM20425, GM20699, GM21293, Gm21663, Gm21698, Gm26866, Gm28969, Gm29383, Gm3508, Gm42464, Gm43302, Gm43664, Gm44503, Gm5844, Gm5891, Gm8894, Gm8952, Gm8956, GM9818, Gm9930,
Gpat3, Gpr165, Gprc5b, Grb7, Grm3, Gskip, Gstp1, Gucy1a1, Gucy2g, Hrh1, Htr1d, Ighg2b, Insc, Kcna6, Kcng1, Kcns2, Kctd1, Kctd4, Kdm5d, Klf10, Klf7, Krt9, Larp6, Lhx4, Lhx6,
Lratd2, Lrp13, Lrrc2, Lrrc75b, Lrrn1, Lysmd1, Fez1, Map3k19, Map6d1, Marchf4, Mas1, Meox2, Mmp15, Morc1, Moxd1, Ms4a8a, Mtss1, Myo18b, N4bp3, Nek10, Ngfr, Nipal4, Nkain2, Nol4l, Nos1,
Nos2, Cnp, Npy1r, Npy2r, Nrep, Olig1, Opalin, Or10aa1, Or11a6-ps1, Otogl, Oxtr, Pakap, Pcdha9, Pde1c, Pex5l, Plch1, Plekhd1, Pllp, Plp1, Pls1, Potefam3b, Pou3f4, Pramel42, Prdm8, Prrt4,
Prtg, Ptch2, Qdpr, Rab33a, Rabgap1l, Rad51c, Ranbp17, Rara, Rassf6, Rcan2, Rerg, Rhbdl3, Rnd3, RP23-253I14.4, Rpl5-ps2, Rps2-ps10, Rtl8a, Rtl9, Runx1t1, S1pr5, Samd5, Sccpdh, Scd2, Scn5a, Sdhaf1,
Sec16b, Sema6a, Sema6d, Sesn3, Sgk2, Shh, Shisa4, Skint7, Slain1, Slc35d3, Slc48a1, Smim26, Sowahb, Sox8, Spock3, St8sia2, Stk32a, Stmn4, Stpg2, Sypl2, Sytl2, Tbx4, Tfrc, Tgfa, Timp4,
Tmeff2, Tmem125, Tmem14a, Tmem150c, Tmem229a, Tmem278, Tmod1, Tmprss11a, Top6bl, Tprkb, Trim59, Triqk, Tspan2, Ttc39c, Ttll7, Tubb4a, Tubb4b-ps1, Txnl4b, Ube2e2, Vangl2, Wscd1, Ypel2, Ywhaq, Zfp-ps, Zranb3
